Screen: Cell-essential genes in MV4-11
Species: Homo sapiens
Database: BioGRID ORCS
Description: The Wang et al., 2017 library contains the Wang et al., 2015 library + a sub-library targeting 497 additional protein-coding genes
Cells: MV4-11 (Acute Myeloid Leukemia Cell Line)
Setup: Timecourse, 14 Doublings
Phenotype: cell proliferation
Library: Focused Ras Synthetic Lethal Human CRISPR Knockout Library (CRISPRn, knockout, Cas9)
Format: Pool, negative selection
Genes scored: 18663
Analysis: Log2 Fold Change (L2FC)
Hit criterion: Score.1 (CRISPR Score (CS)) < -1.0
Study: Wang T (2017), PMID 28162770

Hits (2505):
RPL23A NELFB RPS3A RPL32 RPL3 RPL15 GOLGA6L1 RPS8 PTPMT1 DNM2 DDX49 WDR43 H2AC14 MED1 RPL37 RPL36 GPN2 RPP21 RPL11 FLT3 RACK1 RTEL1 RPL13 PRIM2 GMPPB
HSPE1 CEBPA RRM2 RPL14 RPL18 RPS27A TRMT112 BCL2 BUB3 RPS23 WASHC1 ATP6V0C PRPF38B H2AC13 RPS12 TXNL4A INTS3 SS18L2 ATP6V1A RPL8 RPS9 RPL23 CCT4 PDCD2 RPS19
SNRNP200 RPS18 EIF6 AIRIM RUVBL1 SNRPF POLR3H EXOSC6 DYNC1H1 RPL9 PHF5A MYC SARS1 CDC45 TFRC CBFB DBR1 GINS2 CTU2 RPS25 MCL1 POLR2L GFI1 RPS7 PSMG3
TSR2 KIF11 PRPF8 PUF60 NUP62 CDIPT ZBTB11 H2AC18 H2AC19 NCAPH2 FKBPL TIMELESS RPS14 POLR1F RAD51D DHX33 POLR1B BUD31 YARS2 IARS1 MRPS34 CENPM NSMCE3 NDUFB11 ATP2A2
MRPS16 NPIPA1 PRMT1 SRSF1 CPSF1 DAD1 POLR2J3 PSMA7 SF3A1 LSM2 CFAP298 IMP3 TERF1 NDUFAF3 RPL27A RPL18A COQ2 ATP5F1D H3C15 H3C14 HAPSTR1 CCT2 UTP20 CDC16 NCBP2
SRRT DDX56 RPS3 DTYMK RPL5 ALDOA PRMT5 LRR1 XPO1 RPL37A RPL6 RPS13 DDOST PRPF31 TERF2 KRI1 RPS28 DDX46 EXOSC4 SF3B3 USP5 DONSON EFTUD2 CCT3 PSMB4
SMC2 PRPF19 RPL4 DHODH DPAGT1 HSD17B10 TBCC EIF2S1 PCNA FIP1L1 BYSL MRPL41 ELL SSU72 RPL24 WDR75 GFER AFG2B WNK1 NDOR1 RAN PSMC5 ALG2 NCAPH SMC1A
URB2 RPL35A RPS6 MRPS25 RNGTT PPIL2 AP2S1 PGK1 DDX23 MFAP1 SMU1 NAA25 ESPL1 RABGGTA HSPA9 RPS11 MRPL43 RBM14 RBM14-RBM4 COASY ZNF622 MCM2 RPS2 TARS2 NDUFA13
TPI1 FARSA EMG1 RRM1 GPS1 ERCC2 POLR2J RPSA ABCF1 TRIM28 RCC1 MARS1 FAAP100 GAPDH MARS2 HMGB1 PMF1 DCAF7 HEATR1 POP5 RFC5 SRSF2 NOP58 NOB1 SEPSECS
MCM4 ACO2 IMPDH2 CTPS1 FNTB SNRPD3 COPB2 EIF5 RPS4X RPLP2 TOP1 YME1L1 SAE1 RAD9A VARS1 NAA10 GLRX5 VCP XAB2 POLR3C RPL30 WDR77 CITED2 MYB NUDC
LIAS DNAJA3 NCAPG2 PPAT NUP160 DNLZ RPS29 GRWD1 ZPR1 DOLK RUVBL2 SRSF3 DDX21 SNRPG STK11 TUBGCP2 SEPHS2 FAM86B2 MRPS6 PMVK CDK6 KPNB1 RPS17 DNAJC17 QARS1
RPS15 POLR2I BUD23 SMG5 ATP6AP1 NCAPD2 EIF3CL ABHD11 HSCB CHERP UBA1 RFC3 PSMB7 RPLP0 DNMT1 TAFAZZIN CIAO2B CDC73 CYB5B PFAS NRDE2 TRMT61A RPL38 RPS16 UTP23
GTF3C1 MCM7 RANGAP1 USO1 CLPB PPP2CA SNRPD1 HGS POLG2 COQ4 PKM MRPS26 RPL10 DDX51 RAD51C EIF3G VPS28 ATIC ARHGAP45 HOXA10 POLR1H NARS1 CIAO1 DDX54 MRPL53
EIF4A3 MAU2 CCT6A NPLOC4 SYVN1 ATP5F1B DAXX RPS15A NPIPB5 GTF2B CAD ATP1A1 IBA57 MDH2 SLC5A3 SMC3 ADSL MDM2 TERT H2BC15 POLE2 METTL3 MED30 WDR55 PPCDC
NDUFA2 HNRNPU MICOS10 HEMK2 YY1 EIF4A1 NUP93 MRPL20 U2AF2 UPF1 MAD2L2 SF3B5 BUB1B POLR2J2 SRCAP DIS3 SON FANCF KANSL2 PCBP1 CTAGE8 LAS1L SEC61A1 ATXN2L TSLIG1
CYC1 SDHA TRAIP UQCRC2 NUP188 RRAGA EIF2S3 NDUFC1 MRPL46 PPM1D GCLC RPL35 PDS5A NOC4L RPS5 UBA3 NDUFB10 GNL3L MED16 PPP4C SPC24 ACTR8 MRPL4 PSMD2 KARS1
RPL31 DSCC1 TCF3 TYMS POLR3K ZNG1C ZNG1E CKAP5 ATP6V1F MYH9 CCND3 SMARCB1 ENO1 USP17L19 MED19 COX6B1 NDUFA1 CIAO3 ALAS1 DCTN5 H3C13 729574 H2BC9 CDC27 GPN3
SEC23B EEF2 NIP7 IRF8 AAMP YARS1 NOM1 ORC6 AHCYL1 IRF2BP2 MASTL DKC1 SF3A2 CFL1 PRPF38A FEN1 MRPS18B TONSL SUB1 CHMP2A GART SNRNP25 CYCS NCAPG DAP3
STAT5B HAUS5 SNRPE NSMCE4A DCAF1 RFC2 PTBP1 HTRA2 XRCC3 ZNF830 EIF3C PSMB6 SRBD1 MRPL9 AFG3L2 SCD NUP85 ECD POLR2C PRPF6 CCNH HUS1 RMP24 CHMP6 DCLRE1B
GFPT1 GNB1L HARS1 SARS2 VPS25 MEIS1 MSTO1 HSPA14 UMPS GNL3 LSM12 EIF3D NFS1 SNU13 GOLGA6L4 POLR2B SRRM2 MRPS23 PSMC3 TUBB GEMIN5 LUC7L3 RPAP1 RPL7A H2AC20
SOD1 POLR2A SUPT5H PLK1 TFPT RBM8A RAD21 H2BC21 H2BC18 EIF4G1 OSBP TAF6 ILF2 TELO2 SKIC8 NSMCE1 H2BC13 RPL13A AQR MRPS11 ILF3 POLR3E RRS1 PTMA TRAPPC4
HNRNPH1 LONP1 TANGO6 TTI1 CENPW CCT5 DNAJC9 ROMO1 USP17L21 UPF2 KAT5 MDN1 PAFAH1B1 RPL7 LTO1 PRPF3 MBD3L3 NOTCH2NLA ZMIZ1 PSMG4 ASH2L SPI1 POLA1 DHFR NUP133
H2BC3 METTL17 CDS2 MBD3L4 NAF1 NOL10 MARCHF5 E4F1 NDUFB6 HSPA5 WAPL USP39 MCMBP SF1 RBM22 GSPT1 PRIM1 NDUFA11 SEC22B TKT SETD1A AKIRIN2 SCRIB EIF2B4 NDUFV1
PSMD6 SP1 SUPV3L1 COA5 MPHOSPH10 ELP6 PES1 HMGCR CEBPZ RBM39 MRPS22 PGD SNAPC5 CDC20 UTP25 SCAF1 CLP1 MEAF6 HDAC3 POLA2 FBXO11 LAIR1 PWP1 SLC7A5 TARS1
H3-3A TOMM22 CDC123 NOP16 ACIN1 MED13L RAE1 ELP5 EXTL1 GEMIN4 HINFP NRF1 PREB YRDC LSM11 TBCB MRPL21 TP53RK TRAPPC1 BRF2 SPDYE5 HNRNPA2B1 PHLDB3 WDR36 HEXIM1
IARS2 RTF1 ALAD MCM5 ZNG1F RCC1L ISCA1 CEPT1 RPS10 SLC20A1 PHB2 CHAF1A MTF1 BLTP2 SPTLC2 SF3B2 POLE PPA2 WDR3 OGT RPL26 POLD2 WDR18 NAMPT RNF113A
PEDS1-UBE2V1 WDR12 MRPL18 UTP6 ORC3 FBXW11 DARS2 LIG3 RPL34 PSMD14 RPN1 COA7 H2BC7 EEF1A1 THOC3 CDC37 ADRM1 NGDN PSMA1 UBL5 METTL1 AARS1 INTS9 LARS2 UQCRC1
ADSS2 U2SURP DHDDS HARS2 TENT4B PMPCA MRPL33 MTG2 GADD45GIP1 KTI12 WDR46 SHMT2 TAF1 TOP2A CDT1 H2BC5 GTF3C4 RPTOR TICRR ANAPC11 BASP1 CDCA8 CMTR1 MEPCE MRPS35
POLR1A PWP2 RAD51 SEH1L EXOSC7 INO80 POLR1C RBM17 UROD SLC4A1 RUNX1 CAPZB COPB1 ELAC2 FARS2 SETD1B TSEN54 PRCC MRPL57 NAA50 PSMG2 HOXA9 SDHB EARS2 BCCIP
FPGS EMC7 NAA15 ARL2 CDC23 HCFC1 INTS2 UTP4 OSGEP SLC7A1 ISCU ANKRD49 SNIP1 ERCC1 WDR5 KAT8 DIDO1 URB1 FANCD2 GATB UNC45A FBL ISG20L2 KRR1 BAP1
ETF1 MRPS24 H2BC12 RPUSD4 YTHDC1 PSMD3 RFT1 MRPL55 RCOR1 UBTF CENATAC ERCC4 CMIP POLD3 SDHD TIMM10 GLE1 MEX3C DCTN1 GTF3A TAF3 ATP6V1G1 RPL17 TEDC1 DNAAF10
CEP57 FANCA PPP2R1A MCM3 ZNF217 MIPEP THOC7 CDC5L SEC13 FDXR KEAP1 TRAPPC5 PCF11 PHF12 NDC80 AK2 CDK9 CSNK2B IPO9 MMS19 LIG1 UTP3 COPS6 BPTF GSS
NDUFB8 BCS1L DIMT1 KAT2A MED12 SNRNP35 ZWINT POLRMT SART1 COX17 EXOSC10 ZC3H18 EEFSEC MRPL17 NOP2 NUDT21 NAT10 DHX15 EIF5B PIH1D1 VPS13D TWNK NVL STAG2 MAK16
CCT7 KMT2A MRPL28 RPA2 ATP6V0B MEN1 SF3A3 TPT1 ANKLE2 SMC4 SART3 USP17L12 THOC2 NKAP TNPO3 EIF2S2 MTREX DDB1 ACSL4 SNRPB NUS1 TSEN34 DAZAP1 KDM8 POP7
CDCA3 EZH2 TTC27 UHRF1 PSTK RINT1 SRSF7 TFAP4 MBD3L2 MBTPS2 ANAPC5 SLC3A2 DHPS RCL1 TOPBP1 COG4 INTS11 POLR2D NOL6 SNRPD2 ACAD9 MAT2A NUP43 UFSP2 PPM1G
RPL19 EP300 SIN3A DDX1 RFC1 LSG1 TBCA CDK13 GOLGA6A SPRTN OIP5 IPO11 CLNS1A SLC25A51 GSE1 NBPF15 SMARCA5 TTYH1 GPX4 WDR74 TOMM20 NOP9 RPLP1 SETD2 FANCG
ATPAF2 FASTKD5 HYOU1 RPL27 MRPL34 CPSF4 NUF2 PPP1R10 CENPI NAA30 FANCI NOC2L RNASEH2A H4C14 H4C15 PAK1IP1 CHMP7 INTS1 IWS1 CERS2 DNAJC11 GCSH RPP30 AAAS AASDHPPT
CLSPN WARS2 MOCS3 GTF3C5 REXO1L1P CLK3 ZC3H3 CDK1 EPRS1 WEE1 SGF29 DPH1 RARS2 DDX10 H2AC7 ABCA3 ZNG1A GTF2H4 GAB2 EIF2B5 PDCD2L RIOK2 RPL28 DSN1 GTPBP6
EHMT2 AURKAIP1 SMARCD1 KIFC2 LIPT2 U2AF1 NCAPD3 PSMD13 PIAS4 MICOS13 DHX30 PNKP AATF CARS2 CPSF3 OGDH RBM19 MRPL23 SKIC2 MBD3L5 RANBP3 FDPS MED17 MRPL38 SDAD1
SLC7A6OS LRPPRC POLR2G RNPC3 FH GCN1 MED22 RHEB HTATSF1 PSMC4 CSTF1 SFPQ PEDS1 TRIM52 WDR24 MRGBP MED11 PFDN6 ALG1 ANP32CP MRPS18C ATP6AP2 HNRNPK CNOT3 AGO2
DHX16 QRSL1 RPL10A TRIR WDR33 PAICS METTL16 NFYA PSMC2 CNOT1 SNAPC3 UBE2L3 CHAF1B SURF6 ARID3A MTHFD1 PPAN PPAN-P2RY11 TOMM40 PET117 TRNAU1AP VPS16 ZC3H4 COPA CCAR1
ECT2 IPO13 MVK KIN RPL12 ACTR3 ALG14 DDX47 DHX8 MVD YAE1 EIF5AL1 PSMA6 RBM28 GOLGA8J NIPBL COPE RRP12 ELP3 ATXN10 RRP1 ATP5PO NSL1 NUBP2 PRR12
PTPN23 TRMT10C NDUFAB1 PSMB3 KANSL3 TTI2 CCDC86 RPA1 SAP130 WDR70 BIRC5 MCM3AP ZNHIT2 NUP153 XPO5 PPWD1 CHTF18 SNUPN OGA EIF2AK4 GRPEL1 TUBGCP5 UBE2I EXOSC2 POLG
TBC1D3 CPSF2 NSF TRMT5 ATP6V0D1 MTPAP ATXN7L1 CENPK COA6 UBE2M ATP5F1A MED25 POLR1G VPS29 DDX27 COX20 MNT PI4KB PFN1 ZBTB7A KIF23 PIK3C3 TAMM41 TSR1 GOLGA8O
MYBBP1A RILPL2 SLC35B1 GAK NSUN4 MRPL12 NUP98 ZNHIT6 TIMM23 TUT1 ZNF219 NOP56 GINS3 H2BC6 LENG8 ZNHIT3 PDE12 ACTR5 NHP2 NDUFAF5 SNAPC4 GOLGA8N PRPF4 TMX2 COX15
PSMD11 PSMD4 SRP9 PRC1 NCOR2 TEN1 NOL9 TAF5 SCO2 DARS1 SAMM50 SRP14 PSMD8 INCENP ABCB7 CHCHD1 CRCP IRF2BP1 ATP5MF-PTCD1 PPA1 PTCD1 CTAGE9 GMPS SMG1 NDUFS2
COQ6 DGCR8 FANCM PELO TBC1D3F EIF3B MRPL44 RNF40 CTR9 MED8 ERCC3 SRFBP1 DHX37 MRPS14 NUDCD3 AURKB MRPL45 EIF2B1 NPM1 UTP14A ZBTB35 LIN52 DPH3 SUDS3 NUP214
TRIP12 KPNA2 CSTF3 TIMM22 TUBG1 MED9 FAM163B GTF2H3 KAT7 BRD1 CDC34 ZBED2 DNASE2 MCAT TBC1D3C MTO1 NAA38 DCPS EXOSC3 ARPC2 FAM43B PYROXD1 SAP18 YJU2 NCBP3
CCDC59 RPP40 SRRM1 YEATS4 COX11 TRIM49D1 EMSY DOHH SULT1A3 SULT1A4 CDAN1 TTC1 SOD2 SAMD4B DLD ARID1A ATP2B1 EIF2B2 EIF5A TAF1C WTAP UNC119B EIF3E H2AZ1 LEO1
TXN2 ARMC7 ATP6V1D MRPL48 BRF1 BRD10 MRPS12 PGS1 UTP15 HNRNPC INTS8 VPS72 PPP1CB TRPM5 RTN4IP1 SCGB1C1 UBE2T DNAAF5 GOLGA8R POP1 INTS5 GUK1 ARCN1 EIF1AD DHX9
MED23 BTAF1 TEFM HAUS1 IPO4 PHB1 POLR3A PDE4DIP ZMAT5 TRRAP DHX38 NDUFAF1 PMF1-BGLAP VMA12 DDX17 SMARCC1 ANKRD52 RBX1 MRPS5 ZMAT2 CGB2 GGA3 FARSB PLEKHJ1 ELP1
MED14 NOL7 GTF3C3 EXOSC1 USP37 BRCA1 BRIX1 PRAMEF5 ZFP36L2 AKT1S1 ALDH18A1 FAM86B1 FBXO41 NUP88 H2AX TUFM BRD8 KLC3 ADCY7 ELP4 EXOC2 NUP155 EIF3L SREBF1 ATP6V1B2
DRAP1 NDUFAF7 NOP10 RPL36AL TNPO1 ELF1 COQ7 SCAP UBE2J2 SOX4 PGAP6 RTF2 TIMMDC1 EHMT1 TIMM44 ZFTA MBTPS1 DDX18 DPY30 CUL1 PRAMEF6 POP4 AIFM1 AP2M1 EIF3A
CRELD1 EIF3I HNRNPL SHQ1 GOLGA6L10 KDSR LAMTOR4 PAM16 POLR2F GPHRB GTF2H2C_2 KIR2DS3 KIR2DS5 MRPL16 SNAPC1 SMC5 IKZF1 KCNJ18 NUBP1 RACGAP1 SF3B1 SNRPC NUMA1 HEATR3 DUX4L8
KIF14 PHF23 SENP6 AHCTF1 DYNLL1 NUDT4 HAUS7 YBEY CFAP20 NGRN NMT1 COX5A MRPS27 CINP AFG2A GRB2 LAMTOR2 NPR1 POLR2E ARID3C CSE1L EXOSC8 HUWE1 GTPBP4 H2BC10
MRPS21 INTS4 IRX6 CCER2 RPL7L1 H4C11 H4C12 ZNF574 CDC7 KDM2A CRACD RNF168 TRIOBP MGAT1 NDUFS1 OXA1L HIVEP3 ZCCHC14 FBXL17 NPIPA3 BSG TRIM49D2 RARS1 KMT2B RNASEK
H3C11 PGAM1 ZCRB1 CCND2 MED27 PABPC1 RPS20 SEC63 TRNT1 HSD17B12 OPA1 PRELID1 MRPL10 MTIF2 SMG8 ACLY CARNMT1 TRAPPC8 ATR GINS1 PRUNE1 AARS2 EED RSL24D1 TRUB2
TSPY1 INTS6 HDGFL2 XRCC1 CLASRP MIOS DTL SMARCA4 TPX2 CWC15 SNX33 NDUFB2 SIRT6 ZC3H7B ARGLU1 RBMX TRA2B WDR4 ANAPC4 UCHL5 NBPF1 NBPF10 SKIC3 DDX20 DUT
H3C8 MYH7B TFIP11 CIRBP FECH GTF2H2C MRPL15 POLR3B ZNF367 CHCHD2 KAT6A SPOUT1 ITPK1 PRKAA1 SIN3B COG3 MTRF1L NUP205 SRF TMEM259 CUX2 EBNA1BP2 CEP131 ADGRB2 H2BC17
MPI NDUFA6 WSB1 ELOA3P VARS2 INTS13 PKMYT1 MZF1 PRPF39 PSMD12 RABGGTB GOLGA6B PPP1R8 MRPS10 IMP4 MED24 CTAGE4 FNBP4 GINS4 PPP1R18 CHGA CRTC1 DDX55 CLEC11A NLE1
ARID2 MLLT1 USP7 GON4L MRM2 TBC1D3B UBE3D CASP8AP2 VIRMA MLLT6 H2AC21 SEC16A SIK3 ARPC4 PPP1R9B MAFG PABPN1 RBM25 XRCC6 CARS1 YEATS2 CACNA1A CHD8 DDX28 NCBP1
PCID2 TMPRSS9 SATB1 NOC3L TCP1 TIMM29 EFCC1 CUL3 GPKOW NPIPA7 NPIPA8 NOPCHAP1 CCNC CCT8 MED26 CTU1 TSPYL1 SF3B4 RAB6D DCAF15 KRTAP2-1 KRTAP2-2 TBCD WDR44 ATMIN
SRPRA TMEM127 TPR PPCS SPTB MED10 HSD11B1L PSMA5 SEL1L BRIP1 H2AC11 TBC1D17 RGPD5 RGPD6 LPCAT1 SDE2 SNF8 ZMYND8 GFM1 C14orf93 METTL14 PDSS2 RNF4 TECR DMAP1
NTF4 MED7 WBP11 PPRC1 SPDYE6 SPTBN5 REV3L CUL9 PDCD7 FAM157B VMA22 HAUS8 ATP1B3 EIF2B3 LSM3 RRP9 BAZ1B HASPIN INO80C VRTN RTCB LARS1 MLXIP FDX2 PRORP
TMED10 CHRNA10 SOX12 WARS1 CSNK1A1 LMTK3 MAST3 NYAP1 GET1 DHX36 ZNF580 BRD9 SBDS KIAA1614 WRAP53 BUD13 CKS1B PSMD1 SOS1 FOXRED1 PPIL1 MTERF4 RMP64 LSM7 DROSHA
MED18 XRCC2 AGPAT2 COPS3 TEAD2 TEDC2 MTOR HYPK MRPL19 BRAP ZNG1B MYLK3 USF2 GRSF1 NOL12 PALB2 PPP1R11 SPTSSA NUCLEOLIN USP36 ATP5F1C DCTN2 IPO7 LEMD3 TRIAP1
POFUT4 PSMD7 MRPL39 POTEE C9orf163 MCM6 NPIPB9 CCNA2 ESF1 PRKAR2A CHORDC1 CNOT11 CWC22 NSFL1C RAB5C NPIPB6 PGM3 SNRNP70 SLC27A5 NIFK NDUFC2 RFC4 CUL2 DR1 CENPL
SLC25A3 TAF2 ARL17B C6orf132 GATAD2A MMS22L GTF2F2 DOCK6 GRID2IP MRPL3 DLST ACTB GATC CFAP410 PLAGL2 H2BC14 SYMPK ZZZ3 TSFM DRG1 MRPS33 SLC25A26 COX7C NEFM SUPT4H1
LAD1 TEX10 DPH5 SNRPA1 RPS21 CDC40 FAU RNMT TRMT6 SMG7 DPH6 ARHGAP33 GARS1 H3C2 SUPT6H RNF8 CTC1 ATP8B3 AGAP4 LIN9 NAA40 NSA2 SMTN TUBGCP6 CTDSPL2
DPF2 IFNA1 RPN2 DCTN3 UBA52 PPP1R35 APRT CENPA HNRNPD MAGOH ACTL6A POT1 TCOF1 IFNA13 KANSL1 LSM4 PPP1CA RPF1 IREB2 ZNF705A CHD4 TMED2 CXXC1 XRCC5 MAD1L1
THOC1 NDC1 SNAPC2 TUBB3 PCYT1A PPP1R15A THOC5 DNAJB2 MIS18BP1 STUB1 UTP11 WDR25 CHEK1 KCNJ12 PUS1 SCN4A ZNF541 H2BC4 PTPN11 EMC1 FXN TIMM13 AK6 CCDC116 FLII
PPP2R3C DMAC1 BHLHE22 CDCA5 CEP192 EXOSC5 FBXL19 INTS10 ABT1 SLC25A32 MED21 TSEN2 NARS2 ADAT3 CHMP1A HJURP AUP1 NACAD PSMC6 TOP3A NDUFB4 SRGAP2B SRGAP2C DNTTIP2 FANCC
MRPS15 PNO1 FADS2 MAX RALGAPB NEDD8 RPP38 MRPL37 CPSF6 TOE1 GOLGA6D PQBP1 RUNX2 TNNT2 HIRA NOP14 FAAP24 ERAL1 NDUFS8 CLTC TRIM74 TET3 POLR1E HAUS4 HMGB3
SLF2 MRPL51 PAGR1 RPA3 CEP68 JMJD6 SPATA31A5 GATAD1 KDM4A LPCAT3 PNN MDM4 PCBP2 PITX1 SLC4A5 CENPO MT2A NFU1 FANCE MRPS18A SLC39A4 MYT1L TBL3 TMEM63A MAD2L1
RPIA AEBP1 SNRNP27 TFAM B3GNT8 PPP1R13L TINF2 NUBPL GET3 EIF4G2 AURKA EFR3A SIAH1 PLRG1 FAM86C1P IQCN SINHCAF TRIM73 MT1G SIX5 VASN XRN2 ATXN1 POLR2H SLC31A1
ATAD5 PIEZO2 TTK CADM4 PRX SACM1L ANKRD17 COQ3 DACT3 MRPL40 MYLIP DDX52 PARG TPSG1 COX4I1 AGAP9 ODAD1 NIBAN3 RRP7A CFDP1 EIF3J GABPA PPP6C SUZ12 ACTMAP
CDK12 COA3 SHANK3 SLC35G6 CWF19L2 GBF1 GTF3C2 HMBS NAPA CHD1 COX18 LDB1 LSM6 UQCRHL GTF2H2 MRPL42 SIAH2 NDUFS7 TUBB8 NBAS KRTAP4-11 LTV1 BRMS1 CCDC61 SKA3
FASTKD4 VWA7 RHPN1 BICRA SPCS2 MTHFD2 RBP3 FNTA MFN2 ATXN2 CDX2 KCNN1 MIDN GFUS PFDN2 RBSN ARHGEF35 H2AC15 SCMH1 KDM1A RIOK1 LRRC3C SAP30BP TSC2 CDIN1
RAI1 GOT2 LCN10 MEF2C DDX41 ESPN ACTG1 CHMP4B HDAC8 MYBL2 TBP ZBTB17 CPEB2 SCO1 SRP72 DDX42 MRPL2 CIT HNRNPDL RPS27L GEMIN2 SSRP1 TOMM70 PAXBP1 PSMB5
TAF1D TRPM7 CEP55 GEMIN8 ISY1-RAB43 NPIPB3 AHCY FANCL SHOX2 PEAK3 CENPE PAPOLA SNX15 TUBD1 CCDC12 DPH3P1 MAML1 LIPT1 MRI1 CCNK CEP97 MCRS1 REXO2 RPL39L TMEM145
ANKRD35 RBBP8 PI4KA PYM1 CEP43 WDR26 ZC3H8 EIF4ENIF1 NDUFC2-KCTD14 PRPF40B SDHC MTG1 ELOB UQCRH BANF1 UFD1 NMD3 SLAMF1 STAT5A ZP1 C9orf78 LSM5 REXO1 NDUFB7 PDE4A
FAM50A H2AJ LMNB2 PNISR TBCE AP1M2 HSP90AB1 LENG1 MRPL14 ICE1 ACD FGF22 PAF1 NKAPD1 EPS8L1 MATK SPPL2B MED15 RNF20 SCUBE1 COQ5 DNAJC2 FCGRT RECQL4 TMEM130
CHMP5 MRPL13 RFK VCPIP1 RNPS1 ASCC3 MRTFA NME6 PTCD3 ABCE1 RTTN TBC1D3H ATP6V1H BRD4 TGFBRAP1 PNPLA7 UFC1 PSMB1 ERH FOXD4L3 KCNC3 NELFCD PSMA2 LETM1 ADAT2
NCAN SUCLG1 GFM2 UQCC3 HOXD9 KRTAP2-3 SPTLC1 TFB1M SEPTIN7 TACC3 TRAM2 VMA21 YBX2 RUBCN PSMB2 BOP1 FAM174C GDPD5 RXRB ZEB2 ALYREF DICER1 EXOC3 HOXA7 NBPF12
RPL22 RSBN1L SEZ6L2 TAF13 B4GALT5 DUSP12 ISY1 RFXANK CCDC27 KRTAP10-6 SLC5A5 SMC6 C19orf53 COPS5 GTF2H1 PSMA3 RREB1 TTF1 DEAF1 MROH7 USHBP1 ANP32B ISCA2 TRIT1 EEF1G
DPH2 MRPL47 GOLGA3 HNRNPA3 NFIX TSPOAP1 CRLF1 SEM1 FCGBP NLRP7 SSC4D ATG9B METAP2 TRIM24 GNL2 HMGCS1 RAB11FIP1 SLX1A SLX1B SMN1 SMN2 ZFP64 MGLL MRPL32 PMPCB
RBBP5 UFL1 VWA5B1 CBX1 HCLS1 PTPA SRSF10 TBC1D3G CD79A FANCB WDR7 ANKS1A COX10 GOSR2 UBB COPS2 NDUFAF6 TRAPPC11 C11orf68 COPZ1 DNAJC8 DOT1L RAB39A DLL3 ELANE
MRPL49 TAF12 UROS CCDC43 CNOT4 IPPK ATG2A CTTN ZBTB4 POLM SMG6 COX5B HDLBP SUMO2 UNC13A NDUFA8 ZNF784 DDX24 FTSJ3 NPY4R OAZ1 C19orf25 CPLX3 FER1L5 GTPBP3
AXIN1 PAXIP1 RBM5 CTDSP1 PPP4R2 FAM20A CBX5 PABIR1 KIR2DL5A KIR2DL5B RPAP2 NDUFB1 NRBP1 RAB26 SLC1A5 H2AC16 PPIAL4D SLC5A1 VPS11 APC2 CEP164 CILP2 RPL17-C18orf32 XPO6 PELP1
INTS12 KIF13B SYT15 WDR82 C8orf33 MIS18A MRM3 SLC6A17 TFR2 TNNT1 INTS14 MRPL58 MRPL52 MRPS28 PATZ1 NUP54 UPK3B ZNF407 ACRBP BRD7 NUTF2 STAG3 DNAH10 TTF2 MRPS7
TRIM35 NDUFAF4 S1PR5 TMEM151A C1QBP KNL1 DDX59 DNM1L H2AB2 H2AB3 NPAT SAMD1 EGR3 RPE FAF1 MRPL24 PILRB UBE2Q2P16 DCTN6 AKAP12 PRPF40A SRRM3 CENPN DNAJC16 GAR1
OXSM ELP2 L3MBTL2 NBPF11 VPS45 UBA5 FDX1 FOXD4L5 RNF157 RYR3 SMNDC1 MDC1 PDRG1 RHOQ SIGLEC6 MARVELD3 PSMG1 RHOA TTC39A HROB GID8 IL22RA1 MRPL36 TUBGCP3 NUP58
TNS2 ABCA7 CIMAP2 RANBP1 EPS15L1 CUL7 DDRGK1 INS-IGF2 FAM157A PNPT1 NOTUM SSBP4 CRACR2B IGBP1 MSL1 PPP1R37 RAD51B RSL1D1 ANAPC10 MRPL27 ADAM33 PDCD11 SPRR2A ATL3 LINGO4
RABL2B TUBA1B PSMA4 SUPT16H ATP5ME MALSU1 RANBP2 CATSPERQ NPM2 SPAG7 ARMC6 NCKAP1L RRN3 SPHK2 CFC1 MUS81 PRODH THG1L WAC MYOF SET KMT5A TXNRD1 UBAP2L SRSF5
H2BC26 PLPPR3 SPATC1 SAAL1 MRPL11 MRPS2 RNASEH1 SIK1 COPS4 MRPS30 THAP12 ELOA3BP UQCR10 FCRLB PGBDF ERLEC1 FAF2 GNA11 TADA2A UGCG ZDHHC24 NMRK2 CHCHD3 SLU7 UBE2N
USP17L3 ZNF395 ZRSR2 APBA3 TFB2M SYS1 EPB41L3 PGLS UBA2 EWSR1 FUT6 SBNO1 SLC16A3 BRPF1 DDTL DYNLRB1 MUC16 PDCD6IP AFF1 KLHL11 INAVA MYH4 PPP1R14B TRIP6 NDUFAF8
CREB3L4 GOLGA6C HMX1 KCNA6 SNRNP48 TARDBP MGAT2 AKAP8L CCDC182 CEACAM5 USP17L2 USPL1 ALS2CL ZNF486 MYEOV RFWD3 ZFP36 NOP53 TLE3 CACUL1 CHAMP1 CC2D1B DBX1 MIMS1 DMWD
PARN CHTF8 HNRNPA1 NAGK ZFYVE9 CMPK1 COX16 DGKI SMARCD2 ALG11 NPM3 SPRR2B STRAP URM1 USP48 ASTN1 CDC42EP4 KRTAP5-11 PRR13 VEZT GLS MAPK15 PLEKHA4 SNAP29 TOP1MT
CTNNBL1 CGB3 MTBP RAF1 CCDC180 GABPB1 SLC22A8 SOS2 TPSD1 VPS33A NUP37 CTCF POLD1 PPIE RPP14 EMC6 NPIPA5 TMED1 CALM3 CATSPERD CCDC144NL NHSL1 PLA2G4E MNAT1 PRMT7
ELOA2 DEF6 TTC31 ACTR10 PLEC PPP6R1 EDC4 EIF1AX LGALS7B TUBB4A IL4I1 IPMK RAD17 PTGIR PRELID3B SREK1 ANAPC2 EXOSC9 FBRS MRPL54 SMARCE1 TXNIP GTPBP8 TMEM114 REX1BD
FZR1 ZNF653 ACTR1B WHRN PMM2
